# TPH1

Organism: Homo sapiens
Source: Harmonizome dataset LINCS L1000 CMAP CRISPR Knockout Consensus Signatures
Set type: gene perturbation
Association: gene-gene associations by differential expression of gene A following perturbation of gene B
Measurement: gene expression by L1000 assay

tryptophan hydroxylase 1. This gene encodes a member of the aromatic amino acid hydroxylase family. The encoded protein catalyzes the first and rate limiting step in the biosynthesis of serotonin, an important hormone and neurotransmitter. Mutations in this gene have been associated with an elevated risk for a variety of diseases and disorders, including schizophrenia, somatic anxiety, anger-related traits, bipolar disorder, suicidal behavior, addictions, and others.[provided by RefSeq, Apr 2009] (NCBI Entrez Gene Database, 7166)

Increased expression (250):
SLPI, SCGB2A1, RPS4Y1, CYP4B1, CFI, C3, SCGB1D2, AQP3, S100A2, RGCC, CX3CR1, TGFBI, AQP1, CDH6, ASRGL1, TACSTD2, GJA1, ID1, CLEC2B, ASS1, MPZL2, SCNN1A, WFDC2, ALDH1A2, IGFBP5,
MEIS1, SELENBP1, EMX2, CP, LMO2, KRT23, SOX17, MUC16, SRGN, TFPI2, KYNU, DEFB1, SERPINE2, PRAME, LRRC17, HEY1, KDM5D, ST6GAL1, SPON1, EYA2, S100A9, ESR1, TXNDC9, CFB, FOLR1,
FZD10, WT1, LBH, CD200, MATN2, VEGFA, MSLN, PLAT, RAI2, LDB2, KRT5, UPK1B, ABCC4, MMP10, MECOM, EPHB2, S100A8, KCNJ15, APOBEC3G, CDH1, NUSAP1, IKZF1, PRDX2, BCHE, THY1,
ID4, KRT19, OLFML3, DHRS3, CLDN10, FAM149A, SLC2A10, INHBB, CRABP2, LAPTM4B, OVGP1, NID2, SERPINI1, CXCL12, ARNT2, SCGB2A2, VCAM1, PAK1, IDO1, ARID4A, STEAP1, JCHAIN, IFI16, AMMECR1, CELSR1,
MEF2C, IGFBP4, OLFM1, HLTF, HOMER2, SERPINH1, SERPINB9, ZFP36L1, CKAP4, LPAR6, NR4A2, MSMO1, FGG, GREB1, LPAR1, LXN, GRB7, KRT13, PPBP, EIF1AY, CXCL14, CHST15, SCGB1A1, HPGD, SEMA3A,
FYB1, CD93, CLIC5, MEIS2, BCL11A, CA12, NID1, NRGN, BBOX1, COG7, TMEM45A, DNAJC12, HCRT, TGFBR3, PRPF4, ALAS2, MYCL, AKR1C2, MDK, FKBP4, NETO2, XCL1, AHSP, PF4, KRT17,
BTG3, LAMP3, PLAAT4, CPM, SLC39A8, AKR1C1, CASP1, DLD, AKR1C3, CA2, RCAN1, IFITM1, FBLN1, CNPY3, EGLN3, NMU, CXCL8, PCOLCE, RAPGEF2, ALDH5A1, GAS1, SEMA4C, ROBO1, MPPED2, SH3YL1,
ADAMTS1, MAF, XK, COL18A1, BAZ1A, CTSH, TNC, S100A7, UBE3B, SDC1, SEMA5A, S1PR1, JUP, NHS, RUNX3, CCL4, SLC22A4, AAMDC, ARMCX2, EGR3, HLA-B, TAPBP, PDZK1IP1, LCN2, HSPA6,
PLAGL1, GLIPR1, SNCA, SSPN, TSPAN7, BTN3A1, ADCY9, ACSM3, SNHG32, KLK8, GPR65, HAT1, UCP2, DHCR24, CD40, ACP3, BTN3A3, GATM, PDGFD, TARBP1, COL4A5, IFI44L, HLA-F, CSTA, SLC15A2,
ID3, SERPINF1, TFRC, NNMT, DIPK1A, P3H2, DOK5, CD53, RCBTB2, CLNS1A, RGS4, MMP13, BTN3A2, DDAH2, YPEL5, DDX3Y, FKBP9, GIMAP4, CXADR, PTGS1, MAP2K6, AGTR1, RNASE6, CPE, GREM1

Decreased expression (250):
CHP1, BEX1, ALDH1A1, HOXC6, XIC, TPD52, CCP110, MAP7, ADAMDEC1, CD163, MT1X, IKBKE, ZNF589, REG1A, MT1E, PDE4DIP, ZNF91, TM4SF4, H1-0, AMDHD2, KLF9, SLC5A6, MT1H, TARP, TFF2,
MYBPC1, SLCO4A1, BIK, MYB, VNN1, MT1HL1, APOD, ZBTB18, ENC1, MT1G, PRR7, SLC12A2, PCNA, SPRY2, ANXA4, SRC, MT1F, FLNB, CTSE, NEAT1, TMEM135, TSPAN8, LGALS4, RNF128, SPTBN1,
EPB41L4B, ROPN1B, SPINK1, PMM2, WASL, NUTF2, DNAJC3, ANKRD1, SMPDL3A, CORO1B, PMP22, SASH1, SPINK2, CXCL13, RELB, TNFSF13, SOCS1, RNPS1, REG3A, CD9, AP1S1, B4GALT1, BSG, MT2A, ZDHHC11,
MMP9, RFTN1, DPYSL2, F2RL1, UBE2S, INPP4B, GSN, CCL8, ACTN4, ZNF706, TAGLN2, SOX9, LRRC59, SAP30, MUC13, CTNND2, ARPP19, GLS, RRAGD, CRYAB, FABP7, CANT1, SI, NR1H3, ATP2A3,
SPIB, PRSS3, TM4SF20, PRELP, XPNPEP1, NFIB, HK2, BMAL2, DBF4, DSTN, FPGS, SCAMP1, CYP27B1, DDIT3, MFGE8, CDO1, CD82, PALLD, AGR2, CLMN, UGT2B15, SLC29A1, BLNK, IL1R2, GOLIM4,
SLC7A7, ACSL1, SLN, GPX4, IGF2BP3, PNMA2, MPO, SNRNP70, SLC7A1, TRIB3, ELF5, SFRP1, MYO1E, CDH17, SEPTIN4, MGAM, NFAT5, BLTP2, CALB2, ZNF430, TRMT11, ADH1B, DRAM1, MBD2, MYO6,
CACNA1A, SLC38A1, HSD17B2, SLC1A1, VASP, COQ8A, PROCR, DAZAP1, PCBP4, BEX3, HGS, H2BC12, ODAM, RIOX2, GPNMB, CST3, SAMD4A, CTSG, STK39, LGALSL, TNFSF9, MAPK6, CXCL9, CYP3A4, ZMAT3,
WTAP, POSTN, NMNAT2, GTF3A, PHF7, CD70, PAX6, MAGED1, NFE2L2, PEG3, MYO5C, CYP2C9, IRS2, BAALC, GAP43, SLC67A1, GABRP, APOBEC1, CRCT1, CCL19, SLC31A2, TRIM16, VDAC1, SULT1C2, MTA1,
ABHD2, HSPA4L, VPS72, CCNB1, TMOD3, CRK, UAP1L1, DYNLL1, SCARB2, CD79A, FUT9, AKAP1, EDN1, AKR1B10, RETREG1, SYNE1, IMPA1, NIP7, SMURF2, SPHK1, SOX10, DGAT1, CASP10, FAM30A, ERF,
MTCL1, NKX2-1, ABR, REG1B, NDUFS7, RETSAT, CIDEC, TIGAR, MLF2, SLC39A14, EMP1, PTPRZ1, SRSF5, FAM222B, CEP76, SF3A2, NRN1, POF1B, PTPRCAP, SFTPB, PIM1, CRIP2, DIXDC1, MELK, SLC19A2

Link: https://ncbi.nlm.nih.gov/gene/7166
